# CPC005 MCF7 24H-indirubin-3-oxime-10.0

Organism: Homo sapiens
Source: Enrichr library LINCS L1000 Chem Pert
Set type: genes differentially expressed after treatment with a drug or compound
Resource: https://clue.io/

Up-regulated or higher (19):
- RPAP1 (RNA polymerase II associated protein 1)
- APOE (apolipoprotein E)
- BNC2 (basonuclin zinc finger protein 2)
- ANKRD12 (ankyrin repeat domain 12)
- CRB1 (crumbs cell polarity complex component 1)
- EP300 (EP300 lysine acetyltransferase)
- CD40 (CD40 molecule)
- DHX38 (DEAH-box helicase 38)
- CLN3 (CLN3 lysosomal/endosomal transmembrane protein, battenin)
- AMDHD2 (amidohydrolase domain containing 2)
- LOC100170939
- CASKIN2 (CASK interacting protein 2)
- ITGB5 (integrin subunit beta 5)
- JPT2 (Jupiter microtubule associated homolog 2)
- NOC2L (NOC2 like nucleolar associated transcriptional repressor)
- KCND3 (potassium voltage-gated channel subfamily D member 3)
- METTL4 (methyltransferase 4, N6-adenosine)
- ADH5 (alcohol dehydrogenase 5 (class III), chi polypeptide)
- CD81 (CD81 molecule)

Down-regulated or lower (8):
ATP6V0A1 LINC00574 TPI1 C6orf62 KCND3 OXCT1 CDC14B WASHC3
